Set: 9-ING-41_NCI-H661
Species: Homo sapiens
Database: Harmonizome dataset Tahoe Therapeutics Tahoe 100M Perturbation Atlas
Description: 9-ING-41 perturbation in NCI-H661 cell line (Tahoe Therapeutics)
Set type: drug perturbation
Association: gene-drug perturbation associations by differential expression of gene following drug perturbation
Measurement: gene expression by RNA-seq

Increased expression (100):
COL11A1, GAPDH, PCLO, RPS12, CADM2, TPT1, RPS16, RPS8, RPL23, RPS2, ISG15, EIF1, RPL37A, UACA, PARD3B, CDH19, RPL37, COL3A1, FOXP2, RPS6, SEMA3C, RPLP1, RPS3, RPS17, RPS25,
RPL35A, AGAP1, CDH6, HDAC9, RIMS2, B2M, TENM3, RACK1, RPL26, SMYD3, ITGAV, ACTG1, SQSTM1, RALGAPA1, RPL31, RPS23, EEF2, RPS29, SAMD4A, FTL, VIM, IGF2, SLIT2, ANKRD33B, RPS27,
ENO1, RBMS3, RPS27A, RPS19, GREB1L, NR2F1, HSPB1, DOCK5, BRD2, MCL1, RPL5, USP34, RPL36, RPS15, AKAP9, ANKRD12, INTS6, CSRNP3, MEIS2, RPL36A, VPS13B, EXOC6B, ARB2A, PKM, ATF4,
RPL9, RPS5, UBN2, RPL12, STAT1, HS3ST5, ARRDC3, ID1, SNX6, GARRE1, LRMDA, SFTPA2, IGF2BP2, CSNK1A1, ARID1B, DDIT4, UPP1, P4HA1, NACA, NCOA1, LOC102724023, ZNF638, WNK1, RPS13, PPDPF

Decreased expression (100):
- TSC22D2 (TSC22 domain family member 2)
- PGAP1 (post-GPI attachment to proteins inositol deacylase 1)
- ADAM9 (ADAM metallopeptidase domain 9)
- HSPA5 (heat shock protein family A (Hsp70) member 5)
- PEG10 (paternally expressed 10)
- TRIO (trio Rho guanine nucleotide exchange factor)
- HNRNPA2B1 (heterogeneous nuclear ribonucleoprotein A2/B1)
- ZNF292 (zinc finger protein 292)
- ATP5F1B (ATP synthase F1 subunit beta)
- THBS1 (thrombospondin 1)
- PABPC1 (poly(A) binding protein cytoplasmic 1)
- QKI (QKI, KH domain containing RNA binding)
- TMSB4X (thymosin beta 4 X-linked)
- PFN1 (profilin 1)
- NOP58 (NOP58 ribonucleoprotein)
- HSPD1 (heat shock protein family D (Hsp60) member 1)
- HNRNPU (heterogeneous nuclear ribonucleoprotein U)
- USP3 (ubiquitin specific peptidase 3)
- NRG1 (neuregulin 1)
- MATR3 (matrin 3)
- PUM1 (pumilio RNA binding family member 1)
- HSP90AA1 (heat shock protein 90 alpha family class A member 1)
- LHFPL6 (LHFPL tetraspan subfamily member 6)
- PPP1R12A (protein phosphatase 1 regulatory subunit 12A)
- H1-0 (H1.0 linker histone)
- WDR43 (WD repeat domain 43)
- STRN3 (striatin 3)
- EMP1 (epithelial membrane protein 1)
- IGF1R (insulin like growth factor 1 receptor)
- APP (amyloid beta precursor protein)
- ZFAND3 (zinc finger AN1-type containing 3)
- NUCKS1 (nuclear casein kinase and cyclin dependent kinase substrate 1)
- CENPF (centromere protein F)
- YBX1 (Y-box binding protein 1)
- MARCHF6 (membrane associated ring-CH-type finger 6)
- IMMP2L (inner mitochondrial membrane peptidase subunit 2)
- PDS5B (PDS5 cohesin associated factor B)
- POTEF (POTE ankyrin domain family member F)
- SMCHD1 (structural maintenance of chromosomes flexible hinge domain containing 1)
- URI1 (URI1 prefoldin like chaperone)
- DDAH1 (dimethylarginine dimethylaminohydrolase 1)
- MTF2 (metal response element binding transcription factor 2)
- RTN4 (reticulon 4)
- ZC3H15 (zinc finger CCCH-type containing 15)
- SMG7 (SMG7 nonsense mediated mRNA decay factor)
- RAD21 (RAD21 cohesin complex component)
- NDFIP1 (Nedd4 family interacting protein 1)
- PLPP1 (phospholipid phosphatase 1)
- MRPS30 (mitochondrial ribosomal protein S30)
- TOP2A (DNA topoisomerase II alpha)
- FUBP1 (far upstream element binding protein 1)
- PCBP2 (poly(rC) binding protein 2)
- PNISR (PNN interacting serine and arginine rich protein)
- G2E3 (G2/M-phase specific E3 ubiquitin protein ligase)
- ZNF217 (zinc finger protein 217)
- ACSL3 (acyl-CoA synthetase long chain family member 3)
- CDC73 (cell division cycle 73)
- UBE2G1 (ubiquitin conjugating enzyme E2 G1)
- VGLL3 (vestigial like family member 3)
- CXADR (CXADR cell adhesion molecule)
- YES1 (YES proto-oncogene 1, Src family tyrosine kinase)
- HMGB1 (high mobility group box 1)
- TBL1XR1 (TBL1X/Y related 1)
- BCLAF1 (BCL2 associated transcription factor 1)
- TCEA1 (transcription elongation factor A1)
- RNF145 (ring finger protein 145)
- FIP1L1 (factor interacting with PAPOLA and CPSF1)
- ITGB1 (integrin subunit beta 1)
- TRA2A (transformer 2 alpha homolog)
- SFRP4 (secreted frizzled related protein 4)
- SPAG9 (sperm associated antigen 9)
- FXR1 (FMR1 autosomal homolog 1)
- PTGES3 (prostaglandin E synthase 3)
- KMT2C (lysine methyltransferase 2C)
- DYNC2H1 (dynein cytoplasmic 2 heavy chain 1)
- CPA6 (carboxypeptidase A6)
- H2AZ2 (H2A.Z variant histone 2)
- NPR2 (natriuretic peptide receptor 2)
- PTPN12 (protein tyrosine phosphatase non-receptor type 12)
- RLF (RLF zinc finger)
- ORC4 (origin recognition complex subunit 4)
- RNASE3 (ribonuclease A family member 3)
- RHOH (ras homolog family member H)
- RAD23B (RAD23 nucleotide excision repair protein B)
- GRM1 (glutamate metabotropic receptor 1)
- SETD5 (SET domain containing 5)
- KMT2E (lysine methyltransferase 2E (inactive))
- CRY1 (cryptochrome circadian regulator 1)
- ZEB2 (zinc finger E-box binding homeobox 2)
- CENPE (centromere protein E)
- NOLC1 (nucleolar and coiled-body phosphoprotein 1)
- FBXO11 (F-box protein 11)
- PAICS (phosphoribosylaminoimidazole carboxylase and phosphoribosylaminoimidazolesuccinocarboxamide synthase)
- ENAH (ENAH actin regulator)
- RHEB (Ras homolog, mTORC1 binding)
- MKLN1 (muskelin 1)
- DSTN (destrin, actin depolymerizing factor)
- SMAP1 (small ArfGAP 1)
- SKIC3 (SKI3 subunit of superkiller complex)
- GRB2 (growth factor receptor bound protein 2)
